Organism: Homo sapiens
Source: Enrichr library Sciplex Drug Perturbation Signatures 2025
Set type: genes differentially expressed after treatment with a drug or compound
Resource: https://jaspar.elixir.no/

Up-regulated or higher (499):
MYADM, ELF3, LTAP1, PTK2, IQGAP2, KRT18, LUZP1, VGLL4, HOOK3, GPHRA, CXXC1, PIGL, ERBB2, MYO5A, TENT2, POLK, PNKD, S100A6, MAML3, FTH1, SETD2, CDK6, OTUD5, FLRT3, AURKA,
OSBPL10, ELL2, LITAF, IGF2BP1, LMAN2L, ABCB9, KRT81, HIBADH, EIF4G1, TM9SF3, NUDT5, NRP1, ADAM10, NHERF1, NDUFA2, RITA1, SFTPA2, LRP10, CYB5B, RBMS1, SOX12, SMYD3, SLC7A5, LOC112694756, SPIDR,
N4BP2L2, RBBP6, KIF21A, PHF20, TSPAN15, SCD, EFTUD2, PRDX4, BPTF, PRKAR2A, CDK5RAP2, MYH10, ERP44, ATP6V0A1, RFWD3, ANXA1, AREG, ZDHHC20, NAA50, ABCC2, DCAF12, DNAJC5, FBXO42, CYP24A1, MTDH,
HSP90AA1, MFSD6, NUCKS1, XPR1, CLPTM1, EXOC4, AP1S3, YWHAE, UBE2N, PRSS23, ALDH1A1, PLEKHA1, KCNN4, FAM168A, ETFB, IGFBP6, MSH3, EDF1, TTC3, LRRC58, TNFRSF1A, U2SURP, GALNT14, SLC35F3, CCT3,
MEGF8, SIRT2, KLHL25, LSM14A, ARHGEF9, CD81, TRAM1, TBL1XR1, RABEP1, QKI, QSER1, UBL4A, RASSF3, TFDP2, WNT7B, COX8A, RAB10, C1D, TRIM5, ABHD2, PPP2R1A, CAPRIN1, GINS1, TNRC18, RPS4X,
IGF1R, ATG10, PPP3CC, GPS2, ALDH3A1, UIMC1, ABTB3, CAPN15, WDR33, NSD3, TAPBP, PTRH2, CUEDC1, PRRC2C, HMGB1, CENPE, GOT2, ANKUB1, RPL38, PRSS3, MLLT10, MIB1, BRD4, USP42, NR3C1,
GAPDH, KAT6B, IGF2BP3, PTMA, STIM2, RAD18, MIS18BP1, ASF1B, NRP2, BHLHE40, TANGO6, UQCRH, BSG, SLC31A1, DCUN1D4, NPEPPS, SLC7A7, KDELR1, EYA4, SEC62, LIMS1, H4C3, ZBTB7A, ZMYND8, TACC1,
TMEM127, XRN1, NRIP1, SPATS2L, ATN1, CDK19, EPHX1, WDR1, LAPTM4B, FTL, HDGF, TOGARAM1, TIMELESS, CAPNS1, MYO10, ATAD5, BBX, ZC3HAV1, RRP12, PCSK5, SETX, BASP1, SUPT6H, RHOA, RPLP1,
TSPAN3, TXNDC9, NCKAP1, NPTN, PHF3, ASTN2, BRIP1, GCNT2, KRT8, KATNBL1, FAM149B1, NIPBL, SRPK2, ZFHX3, DIP2B, RIPK2, RPRD1A, ST3GAL5, SCAMP2, ATXN7L1, B4GALT4, NPLOC4, SLC38A10, N4BP1, CCDC34,
STOM, PON2, EIF5B, GFOD2, NUMB, SUPT5H, ZNF787, SOCS4, SLC41A2, ZNF800, VAV3, CEP164, CDKAL1, LUC7L2, EIF3I, AARS1, CA12, BCL7A, PFDN1, HDDC2, LIN52, MAP7, IPO9, GPX2, PLPP2,
GULP1, CEP70, ARID4B, ECD, NR4A1, MKLN1, HIF1A, INTS7, TRAPPC9, NCOA3, RREB1, MAP2K1, TASOR2, TMED10, BTRC, KDM2A, RICTOR, MYOF, OS9, SNF8, HMGA1, UNKL, ASAP1, CCDC66, S100A10,
EIF3L, TIGAR, ATP6V0D1, RPTOR, BAZ2A, NQO1, CCT2, YARS1, SF3B3, RSRC1, DDRGK1, TAF3, VEZT, SMIM14, SNRNP40, ZBTB35, SLC19A1, CCNT1, PDK4, ACTN4, PPP1R9A, MARK3, CASK, AOPEP, INTS9,
POLD4, HELLS, EVA1C, FER, CIZ1, UBB, VRK3, DTNB, LRRC41, E2F7, DSG2, SRC, LGALS3BP, AKR1C3, ANXA13, PBX1, TMEM131, MYH9, LDHB, TEAD1, MIPOL1, PRP4K, LRCH1, CEACAM6, RPL39,
SH3RF2, ATAD2, CKAP4, TLE1, XIAP, POLR2A, PFN1, CHN1, DYNC1H1, CSTF3, DDOST, MSI2, BLTP3B, UVRAG, PLEKHB2, MSL2, ECT2, AGR2, NINJ1, EMC3, MPG, MARCHF6, ANKRD11, RTCB, SMAD5,
EHMT1, VOPP1, ZC3H3, MELK, VDAC2, CENPX, SMC3, MAP4K4, MCM7, RPL26, OSGIN2, ELOVL1, LIN54, AKR1C2, PSMA4, TRIM24, SMURF1, DSTN, SCFD1, FXYD5, CYP4F3, IGSF11, NINL, AKR1C1, MRPS18B,
USP7, PCMTD1, RPAP2, SNX8, PLCE1, YY1, RBM25, CHST11, PLS3, WDFY3, ST8SIA4, TK1, PITPNA, BAZ1B, CSGALNACT2, RPL19, LARP1, GRAMD1A, MAP3K7, ACOT7, ZNF627, PKM, RPS15, TANK, PPARA,
PPM1H, PHACTR4, EIF4G3, ARL5A, RHBDD3, PRKRIP1, ENO1, AKR1B10, NOSIP, DST, CAND1, CNKSR3, ABL1, KPNB1, EEF2, SERPINE1, UGDH, TMEM41B, IQCK, PSPC1, KMT2B, CSE1L, PARD6B, SET, CTSS,
EXT1, SPTBN1, ZNHIT1, NT5C, TRIM16, ZNF367, HNRNPA3, H2AX, LMNA, HSPA5, ACTG1, HTATIP2, ATMIN, TGOLN2, GPATCH2, LARGE1, FBXW2, MAVS, ATP1B1, SMG7, GRAMD1B, RARS2, PTPRS, POTEF, NR6A1,
TBC1D14, CCDC91, ACBD6, PRPSAP2, NSD2, ODF2, RPS2, USP54, RPS3, GPATCH8, NOTCH3, KIAA0586, CWF19L1, ELF2, TMCC1, KDM4C, SEC11A, PBRM1, ASXL2, TSPAN4, KRT7, NBEAL1, SOCS6, RABGAP1, NFIA,
ACACA, MZT2B, SIGMAR1, SLC7A11, AGFG1, MAP3K8, RPS6KC1, PCYT1A, MRPL13, MYL6, KTN1, FADS2, MYEOV, EXOSC1, TIMCC, MAP1B, SLC75A1, PSMB5, NRCAM, UBTF, PRKDC, COLGALT1, MARCHF7, DPYSL2

Down-regulated or lower (500):
AAK1, ABCA7, ABCC3, ABLIM1, ACBD3, ACSL3, ACTN1, ACYP2, ADGRA3, ADGRG6, ADIPOR2, AGAP1, AGTPBP1, AHCYL1, AKAP12, AKT2, ALDH2, ANAPC16, ANGPT1, ANK3, ANKRD30A, ANP32B, ANXA4, APMAP, APP,
ARB2A, ARF4, ARHGAP24, ARHGAP26, ARHGEF28, ARID1A, ARIH1, ARIH2, ARL15, ASH1L, ATE1, ATG7, ATP13A3, ATP1B3, ATP2A2, ATP8B1, ATP9A, ATP9B, ATRN, AXL, B4GALT5, BABAM2, BCAS3, BCL2L1, BDP1,
BMPR1B, C5, CACNA1D, CACNA2D1, CACNG8, CANX, CARS1, CAVIN1, CBFA2T2, CCAR1, CCDC142, CD44, CELF1, CENPF, CENPV, CEP290, CEP350, CFLAR, CHD6, CHD8, CHFR, CLIP1, CLIP2, CMIP, CMSS1,
CNNM1, CNNM2, CNTNAP3B, CNTRL, COA1, COL4A4, COL5A2, COX5A, COX6A1, COX7A2, CP, CPLANE1, CPSF7, CRIM1, CRTC3, CSGALNACT1, CTCF, CTPS2, CTSD, CUL4A, CYRIB, DAPK1, DARS1, DCDC2, DDX17,
DDX52, DDX56, DENND1A, DENND3, DENND4C, DHRS3, DIDO1, DLG1, DMXL1, DNMBP, DOCK4, DOCK5, DOCK6, EEA1, EFCAB14, EFNA5, EFR3A, EIF1, ELOVL5, ENAH, ENOSF1, EPB41L2, EPB41L5, EPC1, ERBB3,
ERC2, ERCC1, ERCC6L2, ERGIC1, EZR, FAF1, FAM161A, FAM222B, FAR1, FAT1, FBXL18, FGB, FGD6, FHIT, FKBP15, FN1, FNDC3B, FOXK2, FOXP1, FRMD3, FSTL4, FTO, FUS, FUT8, FZR1,
G3BP1, GAB2, GALNT10, GALNT15, GATD1, GEN1, GIGYF2, GNA13, GNAI1, GNAQ, GNE, GNG12, GNS, GOLGA4, GOLM1, GOSR1, GPBP1L1, GPC1, GPCPD1, GPRC5A, GRB2, GSE1, GSPT1, GSR, HDAC4,
HDAC7, HERC2, HIP1, HNRNPC, HP1BP3, HSPA9, IBTK, ID1, IKBIP, IL15, IMMP2L, INPP4B, IPO7, ITFG1, ITGA2, ITGB1, JAK1, JMJD1C, KANSL1, KCNH8, KDM2B, KDM3B, KIAA0232, KIF13A, KLF13,
KLHL8, KMT2C, KMT5B, KYAT1, KYNU, LAMB1, LARP4B, LATS1, LATS2, LDLRAD4, LGALS12, LHFPL2, LIMCH1, LLGL2, LOC102724023, LPGAT1, LPIN1, LRBA, LRP1B, LRRFIP2, LRRK2, LTBP1, LTBR, LUC7L, MACROD2,
MAP4, MAPK8, MBD4, MBTD1, MCU, MED13L, MED15, MEF2A, METTL16, MGLL, MGST1, MIDN, MKI67, MLPH, MORF4L1, MPRIP, MTUS1, MUC5AC, MUC5B, MUSK, MYO15B, MYO18A, MYO1E, NAA38, NANS,
NAP1L1, NCAPG2, NCEH1, NCOA2, NCOA7, NCOR1, NDUFS4, NEDD4L, NFAT5, NFATC3, NFE2L2, NFKBIB, NFX1, NHSL1, NR2C2, NR2F2, NRDC, NRF1, NRG1, NSD1, NT5C2, NT5DC1, NTN4, NUMA1, NUP155,
OGA, OPHN1, P4HA1, PAK4, PALLD, PAPSS2, PAQR5, PARD3B, PBX3, PCDH9, PCSK6, PDE10A, PDE3A, PDE4B, PDE4D, PDE8A, PDLIM5, PDPR, PDS5A, PDZD8, PHF21A, PHLDB2, PHLPP2, PHTF1, PHYKPL,
PIP4K2A, PIP5K1A, PKN2, PLCB1, PLCB4, PLD3, PLD5, PLEC, PLEKHA5, PLEKHA7, PLEKHH2, POFUT3, POLA1, POLR1A, PPFIA1, PPP1R21, PPP2R5E, PPP4R1, PRDX5, PRPF40A, PRPF6, PSD3, PSMD11, PTGR1, PTP4A2,
PTPN1, PTPN11, PTPN4, PTPRF, PTPRG, PTPRM, PXDN, RAB1A, RAB3GAP2, RABGAP1L, RAD51B, RALGAPA1, RALY, RBM3, RBM33, RBM39, RBMX, RBPMS, RC3H1, REEP3, RERE, RFX2, RHOBTB1, RHPN2, RILPL1,
RIN2, RNF111, RNF130, RNF19A, RNF216, RNF34, ROCK2, RPL18, RPL37, RPL7L1, RPN2, RPS19, RPS9, SAMD12, SBF2, SCAI, SCARA3, SCMH1, SCN9A, SEC23A, SEC24D, SELENOI, SEMA3C, SEMA4B, SENP6,
SEPTIN6, SEPTIN9, SERBP1, SERTAD2, SETD5, SETD7, SFI1, SFMBT2, SFXN5, SGSM2, SHANK2, SHPRH, SIN3A, SINHCAF, SIPA1L3, SLC20A2, SLC22A3, SLC2A13, SLC35F5, SLC38A2, SLC39A11, SLC3A2, SLX4IP, SMAD6, SMG6,
SMOC1, SMURF2, SND1, SOAT1, SOCS5, SOS1, SPAG9, SPECC1, SPPL3, SQSTM1, SRGAP1, SRRM2, SRSF4, SS18L1, SSH1, ST3GAL2, STAG2, STAT6, STK24, STRN3, SUCLG2, SYAP1, TAF1B, TBC1D8, TBK1,
TBX18, TBXAS1, TCF12, TCF7L2, TDRD3, TFCP2, TFG, TFPI, TGFBR3, THRB, THSD4, THSD7A, TICRR, TLN2, TMOD3, TNRC6B, TNS3, TOM1L2, TOP1, TOP6BL, TOR1AIP2, TP53, TP63, TPM1, TPM4,
TPR, TRA2A, TRIM27, TRIM33, TRIM37, TRIM9, TRPC4AP, TRPM7, TSPAN14, TTC17, TTC28, TUBA1C, TUT4, TXNRD1, UBA6, UBC, UBE2B, UBE2K, UBE2O, UBE2Z, UBXN2A, UNK, USP3, UTRN, VKORC1,
VPS41, VPS8, VSIG10, VWA8, WARS1, WWC1, WWOX, XPO1, YBX3, YEATS2, ZC3H18, ZFAND3, ZFR, ZMYM2, ZMYM4, ZNF280D, ZNF281, ZNF292, ZNF33A, ZNF461, ZNF592, ZNF609, ZNF638, ZNF655, ZZEF1

Gene list: A549 BUSULFAN 100NM 24H
